# MAP2K4 knockdown 96h A549

Organism: Homo sapiens
Source: Enrichr library L1000 Kinase and GPCR Perturbations
Set type: genes differentially expressed after knockdown, knockout, mutation or overexpression of the named gene
Resource: https://clue.io/

Up-regulated or higher (300):
ABCC8 ABHD18 ACKR2 ADAMTS2 ADAMTS6 ADAP2 ADCY10 ADCY6 ADCY9 ADRA2B AGAP2 AGO4 AGPAT4 AHCYL2 AKAP8L AKIP1 ALPI ALPP AMBRA1 ANO2 AP1G2 ARFRP1 ARHGEF12 ARHGEF38 ATP6V1C1
ATP9A BCL2L10 BMPR2 BPNT1 BST2 C5AR2 CAMK2A CARTPT CASS4 CCDC30 CCR4 CD300C CDKN2A-AS1 CELA3A CERS6 CHRNA4 CHRND CISD1 CLCN6 CMKLR2 CNGB3 CNOT4 COL13A1 COL21A1 COL6A1
COLGALT2 CRHR1 CSDC2 CSF1 CSHL1 CST2 CTAGE9 CXCL13 DCAF8 DCAKD DDOST DENND2B DHRS12 DMWD DNAH2 DNAJC4 DNASE2B DOT1L DRC11 DRD5 DRP2 DTWD1 DUSP11 EDA EFL1
EIF3M EMSY EPB41 EXOC6B FAM135A FARP1 FBXW10B FER1L4 FGF1 FGF4 FLJ20712 FN3K FOXN3-AS2 FRMD4B FRYL FSHB GABRR2 GALR2 GEMIN7 GH1 GH2 GHRHR GJD2 GLRA2 GM2A
GON4L GPR50 GRAP GSTA3 GUCY2F H2BC11 H2BC17 H3C6 H6PD HDAC11 HECW1 HHIPL2 HPR HR44 HTATSF1 IBTK IFNA17 IKZF4 IL1RAPL2 IL21 IL26 INSRR IQCC ITIH3 KCNA10
KCNA6 KCNH1 KCNJ5 KCNV1 KIR2DS3 KLF6 KLHL9 KPLCE LAPTM4A LCOR LILRA5 LMBR1L LOC100093698 LOC100130331 LOC100130741 LOC100287590 LOC100506935 LOC729164 LPAL2 LPCAT4 LPL LRRC3 LTB4R2 MAP3K19 MAPK4
MARCHF2 MAU2 MC2R ME3 MED27 MGAT4C MIF MINDY2 MRM3 MROH7 MTCH1 MYBPH MYL10 MYO15A NAB2 NCR1 NCR3 NDST4 NEU3 NEUROD4 NFATC4 NOX3 NPHP1 NPIPB3 NPPA
NR2F6 NR5A1 NRDE2 NTN1 NTSR2 OAS2 OLAH OLIG2 OPN1SW OPRK1 OS9 OTOF PAPPA2 PCDHA5 PCDHA9 PCDHB12 PCDHB13 PCDHB3 PCDHB8 PCNX1 PDCD1LG2 PDE1C PDX1 PEX12 PFKFB1
PHAF1 PHLPP1 PIK3R5 PLA2R1 PLCB2 PLEKHG3 PLIN2 PLXNB1 PML PNPLA2 POFUT2 POLL POLR2J4 PROP1 PRRC2B PSG3 PSG7 PSTPIP1 PTCH2 PTGER4 PTPN21 PTPRG RAB11FIP1 RAP2B RARS1
RASA3 REG1CP RPL23AP7 RPL6 RPL7 RSF1 RUNDC3A RXFP3 SCN11A SERPINA3 SH3TC2 SHH SLC10A1 SLC17A4 SLC26A1 SLC26A10P SLC38A7 SLC49A3 SLC4A5 SLC5A5 SLC7A4 SLC9A3 SLFN12 SNCA SP100
SPAM1 STXBP3 STXBP5L STXBP6 SUGP2 SYT12 TAS2R1 TAS2R9 TAX1BP1 TECTA THAP9 THRB TIAM2 TLE6 TMEM39A TNFSF12 TOB2 TP53AIP1 TPH1 TRAPPC6A TRBV10-2 TRHR TRIP11 TRPC5 TRPM1
TSPAN2 TSPY1 TXNIP UBE2K UBE2O UCP1 UNC5C USH2A USP9X UTS2 VENTXP1 VPS50 WDR25 WRNIP1 YIPF6 ZFHX2 ZKSCAN1 ZNF157 ZNF214 ZNF224 ZNF44 ZNF471 ZNF550 ZNF749 ZSCAN9

Down-regulated or lower (300):
ABCB8, ABHD17B, ABI2, ADCK2, ADGRF5, ADM, ADNP2, ADSL, AFF1, AIMP2, AK2, ALKBH4, AMH, ANAPC15, ANKEF1, ANKRD26, ANXA1, APOM, ARHGDIB, ATF1, ATP2C1, ATP5PF, B4GALT4, BAZ2A, BCCIP,
BICD2, BIRC5, BLOC1S1, BMP6, BORA, BRCA1, C16orf95, CA5BP1, CACNG1, CAD, CAMTA1, CAND1, CAP1, CAPN10, CAPN5, CARM1, CBL, CCDC9, CCSER2, CD96, CDC20, CDKN3, CEBPB, CENPA, CENPM,
CENPO, CEP43, CFAP45, CFTR, CHEK2, CHTOP, CIAO1, CLDN11, CLUH, CMPK1, CNIH3, CNTNAP1, COL18A1, COPS7B, CR2, CRABP2, CRK, CSTF1, CTDP1, CYP2A13, DBNDD1, DCTN5, DDX28, DDX50, DEPDC1,
DLGAP5, DNAJC1, DNAJC9, DOCK9, DPF3, DRG2, DUSP26, ECSIT, EDC4, EEF1A1, EEF1A2, EIF4G2, ELP1, ENOPH1, EPHB4, ERCC3, ERCC6L, ETNK2, EXO1, F2RL3, FAF1, FAM76A, FBXO5, FOXI1, FOXM1,
FOXN2, FRMD8, FTSJ1, FUZ, GLUD2, GNG3, GOLGA7, GRIN2C, GRIP2, GRTP1, GUCA1B, H2AC8, H2AZ1, HADHB, HCFC1, HDAC6, HMGB3P1, HMGN1, HNRNPDL, HOMER3, HSPA5, HSPA6, HTR1D, IGSF3, KANK3,
KAT6A, KIF23, KIF24, KMT5A, KPNA2, KRABD4, KRR1, KRT7, KRT81, LFNG, LIMD1, LMF2, MBNL1, ME1, ME2, MET, MEX3D, MGAT4B, MICALL1, MIS18BP1, MLEC, MPL, MPP1, MRPL4, MTG1,
MUS81, MYBPC3, MYC, MYCBP2, MYNN, MYO10, NAA60, NAA80, NAALADL1, NARS1, NCAPG, NCAPG2, NCAPH2, NDUFA7, NDUFA9, NEK4, NFATC1, NME1, NOL9, NRBP1, NRF1, NUDT1, NUP107, NUP205, NUP214,
NUP37, NUP62CL, OPRL1, OTUD3, OTUD4, PAQR4, PCLAF, PCNP, PDE6G, PEG10, PFAS, PIK3C3, PLA2G3, PLEKHA5, PLK4, PMS2P1, PMS2P5, POLB, POLE, POLE2, POLQ, POLR2C, POLR3K, POP1, POU5F1P3,
POU6F1, PPIH, PPM1G, PRAMEF12, PRDM1, PRKCG, PRKRA, PRODH2, PRRC2A, PRRG2, PSMB6, PSMG1, PTPA, PUF60, PUS1, RABEPK, RASSF7, RBCK1, RBFA, RECQL4, REPS1, RFC5, RMI1, RMND5B, RNASET2,
RNMT, RPL23A, RPL41, RPP30, RRP7A, RUFY3, SAV1, SDHB, SEPTIN9, SF3B2, SHPK, SLC16A5, SLC25A10, SLC2A4RG, SLC37A4, SLC38A1, SLC5A2, SLC9A8, SMARCD1, SMC2, SMC4, SNRNP25, SNX1, SPDL1, SPON2,
SRSF2, SRSF7, STMN1, STX2, TADA2A, TASOR, TEKT2, THAP1, THAP4, TIMELESS, TLL2, TMEM106B, TMEM126B, TMEM248, TMF1, TMPO, TOMM70, TRAPPC12, TRAPPC3, TRMT2A, TSN, TSSK1B, TULP1, TXNRD2, TYMS,
UCHL5, UMOD, UMPS, UNC119, UNC119B, UPB1, UQCR10, URB2, USP24, VIPR2, VPS4B, WASHC3, WDFY3, WDR4, XPOT, YBX3, YY2, ZBTB20, ZMYM4, ZNF174, ZNF32, ZNF646, ZNF675, ZWILCH, ZWINT
